Experiment: ZBTB7B KO MOUSE GSE17812 CREEDSID GENE 1681 UP
Species: Mus musculus (genes given as human orthologs)
Database: ChEA3 benchmark signatures
Content: genes that go up after a single transcription factor is knocked out, knocked down or overexpressed (GEO study)

Genes (102):
ANP32B, B2M, C1QBP, CASP1, CCL5, CD44, CD52, CRTAM, CTSW, CWC15, E2F5, EDF1, EEF1A1, EEF1B2, EOMES, FEN1, GIMAP4, GMFG, GZMK, GZMM, HCST, HSD11B1, ID2, IL27RA, KATNB1,
LILRB4, LSM4, LY6E, MRPL41, MYC, NACA, NDUFA6, NDUFV2, NDUFV3, PDCD4, PDCD5, PDK1, PLAAT3, PLAC8, POLR2K, PPIA, PSMB10, PSMB6, PSMB8, PSME1, RBMS1, RPL10, RPL13, RPL13A, RPL15,
RPL18A, RPL19, RPL23, RPL23A, RPL26, RPL27, RPL3, RPL32, RPL34, RPL35A, RPL36A, RPL37A, RPL38, RPL41, RPL5, RPL7A, RPL8, RPLP0, RPLP1, RPLP2, RPS10, RPS11, RPS12, RPS14, RPS15,
RPS15A, RPS17, RPS2, RPS20, RPS21, RPS23, RPS24, RPS27A, RPS28, RPS29, RPS3, RPS5, RPS7, RPS8, RPSA, SEC11C, SELL, SLC25A40, SNORD104, SUMO2, THY1, TMA7, TMSB10, TPT1, UBA52,
UQCR11, VMP1
